# meticrane

Organism: Homo sapiens
Source: DSigDB
Evidence: expression signature from Connectivity Map microarrays

Down in HL60 cells (4):
- MX1 (MX dynamin like GTPase 1)
- RAP2A (RAP2A, member of RAS oncogene family)
- MX2 (MX dynamin like GTPase 2)
- RAP2B (RAP2B, member of RAS oncogene family)

Down in MCF7 cells (1):
- TRMT2B (tRNA methyltransferase 2B)

Up in MCF7 cells (1):
APP
